Organism: Homo sapiens
Source: Harmonizome dataset LINCS L1000 CMAP CRISPR Knockout Consensus Signatures
Set type: gene perturbation
Association: gene-gene associations by differential expression of gene A following perturbation of gene B
Measurement: gene expression by L1000 assay

Increased expression (249):
NFKBIE, CYP4B1, SFRP1, TGM2, KRT19, MGLL, CYP1B1, RHOBTB3, LAMB1, GNAS, LCP1, PDZD2, MECOM, FABP4, GATM, ADH1B, INAVA, PROM1, CARMIL1, GPRC5A, RGCC, FBLN1, SCNN1A, DST, KRT7,
PSCA, ALDH1A3, C3, PLAT, STOM, CD44, PBX3, SLPI, SLIT2, CLDN10, SPATS2L, SORL1, ADAM10, LIMCH1, NR2F1, S100A2, MEIS1, GPM6B, SCGB1A1, MXRA5, PTCH1, MAGEA3, SEMA3A, GALNT12, NR2F2,
SOBP, IRS2, TPPP3, MOXD1, LIMA1, C1R, LAMA2, SPON1, ASS1, TBX2, LPXN, LITAF, MFAP4, FABP7, SIK1, EGR2, CNTN1, SDC2, DYNLL1, MAN1C1, SRPX, CH25H, CRABP2, FHOD3, SEMA3C,
OLR1, DDIT3, COL15A1, SVEP1, PEG10, DUSP5, DUSP10, FABP5, PODXL, MUC16, NLGN4X, SLC1A3, DLD, LAMA4, KRT13, ACTA2, GRAMD2B, DDX11, BHLHE41, CTNNAL1, ERMP1, TACSTD2, TLCD3A, PLAU, IGFBP4,
DZIP1, STEAP3, HMGCS2, PTGIS, HILPDA, FMO2, TFRC, LMAN1, ME2, ANK2, SFRP4, LHFPL6, SPRR3, C14orf132, EGR1, RARRES1, TGFA, GPNMB, EFEMP1, RTN2, CEL, MEIS2, AK1, TPBG, GAS1,
NR4A2, LTF, ZBTB1, PIEZO2, PTGES, EXOC5, SGCE, FOXD1, EDNRB, VAMP8, OLFML2A, STC1, BTG3, AZIN1, DUSP2, KANK2, AHNAK2, ABCA8, FOSL2, OSBPL3, PAPSS2, MAB21L1, CHEK1, DEFB1, EDNRA,
ADAMTSL3, CD74, ID1, PPL, TMEM51, RAB23, DHRS2, FOXN3, SLC20A1, CSRP2, GEM, CTSC, MEOX2, LDB2, SLC43A3, UPK1B, DCN, NXN, SORBS2, CCP110, B3GNT2, TMEM255A, LAMP3, MMP10, C1S,
CDH6, CLCA4, ADGRL2, PTN, PTGER4, HBEGF, SPRY4, SFN, COPS7A, GALNT14, COL14A1, LAMC1, CLIP2, PBX1, PLTP, GPR87, AKAP12, KRT23, HEATR1, PCSK5, ASAP1, RBFOX2, ISLR, OSMR, MEX3C,
CCNA1, KLF9, OXA1L, SOX11, FGF9, ALDH3B1, EIF5, KCNJ15, PALLD, COL9A3, SCGB2A1, FXYD5, PRSS12, CHI3L1, GRB7, FEZ1, ADAMTS1, TFAP2C, ID3, HSPA2, TMEM47, OGN, PLPPR4, TMT1A, WNK1,
C7, BAG3, MYO1B, EHD3, SLC4A4, MID1IP1, ACKR1, ESRRG, ITGA4, FNBP1, MUC5B, CHP1, ZEB2, KPNA4, UCP2, TENT5A, TWIST1, ADCY3, SCNN1B, TRAF3IP2, RAB13, BMAL2, IDH2, HLA-DQA1

Decreased expression (250):
ADI1, LSM5, PSMB8, VNN1, APOA1, CST3, PSMB9, LGALS2, E2F2, AKR1C3, EIF1AY, STEAP1, PPBP, MT1X, APOB, PRR7, FABP1, LYZ, RPA3, IGFBP1, ENPP1, CFP, PF4, ZNF589, SERPINA1,
NHS, MT1G, POLR2D, IFI6, RPS4Y1, PCP4, IGFBP2, AHSG, CXCL9, LST1, ARMCX6, AKAP7, FAM162A, ESR1, AMIGO2, CKS2, GSTM3, NPY1R, IFI27, SLC6A8, GNG11, GMPR, MT1H, SAR1B, ARG1,
DNAJA3, CLC, LTB, APOM, ZNF91, KLK5, GSTO1, PPP1R13B, SNCA, CD2, PRG2, SULT1C2, PSMD13, XCL1, F12, WASHC3, IGSF1, COL2A1, PAGE4, RNH1, KLK3, DPP4, NTS, MT1F, MT1HL1,
CD3D, EIF5A, ICAM2, CHMP6, GSAP, CD8A, SNHG32, AMDHD2, GLYAT, SLC27A2, TNFRSF25, SPINK2, CXCL14, RAB32, RB1, KLK2, PRSS21, GZMB, RPS5, GNLY, APOH, IL32, ERAP1, CPVL, PCK1,
CASP10, NRGN, NKX3-1, FST, APOC3, LIMD2, TFF1, NPY, HGD, PLA1A, MICAL2, SLC35A3, PSMF1, ASGR2, TMEM106B, GTPBP8, CANT1, POLR2L, SLC17A3, MZT2A, NQO2, NSG1, ZBTB20, BMX, DNASE1L3,
GZMK, OLFM4, RNASE2, CIAO3, ANXA13, HBD, MAP7, GBP1, SH3TC1, H2BC12, LGR5, IL2RG, GBA3, TAP1, APOA2, SNRPG, TAF10, GZMM, KLRK1, TRAPPC3, RPL36, CYP3A5, HMGN4, IER2, KRT1,
USH1C, AZGP1, ECI2, GZMA, ZNF160, PTP4A3, NDUFA7, TNFRSF4, CD3E, EEF1A2, UBB, HLA-DOB, TUBB2A, RPL26L1, BCL11B, CPB1, TSG101, SPINT2, MGAM, AKR7A3, AAMDC, MRPL23, TSPAN4, HLA-B, FCN1,
BET1, RWDD1, COMMD8, NDUFB7, CHN2, MTTP, UGT2A3, LEF1, TFF3, SLC7A5, ZNF721, SLC25A15, RUFY3, ATP2A3, AFP, UCHL3, GRN, MANSC1, CHAC1, ARL4A, SEC61G, CCNC, COL1A2, DSG1, CXCL11,
SOCS1, HLA-C, SLC17A1, TM4SF1, STC2, ITGA2B, IL18RAP, ABHD6, NSMCE4A, PPIH, TALDO1, SLC25A14, TM4SF4, HLA-F, RASGRP2, GNG10, PRF1, DAD1, CCK, TCF7, MT1E, SLC67A1, S1PR4, PRR11, LGALS4,
PIN1, CDSN, BEX1, CGA, SERPIND1, ITGB3BP, NKG7, QPCT, PSMA5, RRAS2, ATP8B1, JUND, CHST15, FBXW12, DSC1, NIBAN1, GGT1, IFT20, HERC5, NAT1, MYL5, H2AC6, RNF43, F3, CALML3

Set: KCNN2
potassium channel, calcium activated intermediate/small conductance subfamily N alpha, member 2. Action potentials in vertebrate neurons are followed by an afterhyperpolarization (AHP) that may persist for several seconds and may have profound consequences for the firing pattern of the neuron. Each component of the AHP is kinetically distinct and is mediated by different calcium-activated potassium channels. The protein encoded by this gene is activated before membrane hyperpolarization and is thought to regulate neuronal excitability by contributing to the slow component of synaptic AHP. This gene is a member of the KCNN family of potassium channel genes. The encoded protein is an integral membrane protein that forms a voltage-independent calcium-activated channel with three other calmodulin-binding subunits. Alternate splicing of this gene results in multiple transcript variants. [provided by RefSeq, May 2013] (NCBI Entrez Gene Database, 3781)
Link: https://ncbi.nlm.nih.gov/gene/3781
